Set: LJP006 LNCAP 24H-radicicol-3.33
Species: Homo sapiens
Database: Enrichr library LINCS L1000 Chem Pert
Set type: genes differentially expressed after treatment with a drug or compound
Resource: https://clue.io/

Up-regulated or higher (96):
- DEFB1 (defensin beta 1)
- STAB1 (stabilin 1)
- RHOBTB3 (Rho related BTB domain containing 3)
- TRAF5 (TNF receptor associated factor 5)
- CD59 (CD59 molecule (CD59 blood group))
- PHACTR2 (phosphatase and actin regulator 2)
- FTH1 (ferritin heavy chain 1)
- COLEC12 (collectin subfamily member 12)
- NACC2 (NACC family member 2)
- SH3BGRL (SH3 domain binding glutamate rich protein like)
- ARID5B (AT-rich interaction domain 5B)
- TXNIP (thioredoxin interacting protein)
- HLA-DQA1 (major histocompatibility complex, class II, DQ alpha 1)
- PPP1R3C (protein phosphatase 1 regulatory subunit 3C)
- GBP2 (guanylate binding protein 2)
- SELENBP1 (selenium binding protein 1)
- PLXNB2 (plexin B2)
- SDCBP (syndecan binding protein)
- CPD (carboxypeptidase D)
- ATP1B1 (ATPase Na+/K+ transporting subunit beta 1)
- PON2 (paraoxonase 2)
- CEMIP2 (cell migration inducing hyaluronidase 2)
- CAB39 (calcium binding protein 39)
- GATA6 (GATA binding protein 6)
- TENT5A (terminal nucleotidyltransferase 5A)
- NIBAN1 (niban apoptosis regulator 1)
- ADAM9 (ADAM metallopeptidase domain 9)
- CYTL1 (cytokine like 1)
- LITAF (lipopolysaccharide induced TNF factor)
- RPS27L (ribosomal protein S27 like)
- CTTN (cortactin)
- LCN2 (lipocalin 2)
- CAST (calpastatin)
- TNFRSF10B (TNF receptor superfamily member 10b)
- NRCAM (neuronal cell adhesion molecule)
- CTSA (cathepsin A)
- P4HA1 (prolyl 4-hydroxylase subunit alpha 1)
- FAM13A (family with sequence similarity 13 member A)
- TLE1 (TLE family member 1, transcriptional corepressor)
- YPEL5 (yippee like 5)
- MYL9 (myosin light chain 9)
- SCARB2 (scavenger receptor class B member 2)
- STC1 (stanniocalcin 1)
- TFPI (tissue factor pathway inhibitor)
- QPRT (quinolinate phosphoribosyltransferase)
- FILIP1L (filamin A interacting protein 1 like)
- GDF15 (growth differentiation factor 15)
- TFE3 (transcription factor binding to IGHM enhancer 3)
- LXN (latexin)
- SLC12A2 (solute carrier family 12 member 2)
- TSC22D3 (TSC22 domain family member 3)
- SPATA20 (spermatogenesis associated 20)
- RABGAP1L (RAB GTPase activating protein 1 like)
- HMOX1 (heme oxygenase 1)
- WSB1 (WD repeat and SOCS box containing 1)
- ITGA5 (integrin subunit alpha 5)
- TBC1D8 (TBC1 domain family member 8)
- TGFBI (transforming growth factor beta induced)
- CD55 (CD55 molecule (Cromer blood group))
- BNIP3L (BCL2 interacting protein 3 like)
- HMGCS1 (3-hydroxy-3-methylglutaryl-CoA synthase 1)
- COL4A5 (collagen type IV alpha 5 chain)
- FXR1 (FMR1 autosomal homolog 1)
- ME1 (malic enzyme 1)
- BAMBI (BMP and activin membrane bound inhibitor)
- SESN1 (sestrin 1)
- STK26 (serine/threonine kinase 26)
- AKR1B10 (aldo-keto reductase family 1 member B10)
- DAB2 (DAB adaptor protein 2)
- RRAGD (Ras related GTP binding D)
- CLU (clusterin)
- PIK3R3 (phosphoinositide-3-kinase regulatory subunit 3)
- PRKAR1A (protein kinase cAMP-dependent type I regulatory subunit alpha)
- LAMP2 (lysosome associated membrane protein 2)
- EGF (epidermal growth factor)
- OSBPL9 (oxysterol binding protein like 9)
- SAT1 (spermidine/spermine N1-acetyltransferase 1)
- AMIGO2 (adhesion molecule with Ig like domain 2)
- SNAP23 (synaptosome associated protein 23)
- LAPTM4B (lysosomal protein transmembrane 4 beta)
- BIK (BCL2 interacting killer)
- GLUL (glutamate-ammonia ligase)
- PBXIP1 (PBX homeobox interacting protein 1)
- ADM (adrenomedullin)
- PIK3C2A (phosphatidylinositol-4-phosphate 3-kinase catalytic subunit type 2 alpha)
- CD99 (CD99 molecule (Xg blood group))
- SCPEP1 (serine carboxypeptidase 1)
- CEACAM6 (CEA cell adhesion molecule 6)
- CCNG1 (cyclin G1)
- SSBP2 (single stranded DNA binding protein 2)
- WLS (Wnt ligand secretion mediator)
- PAPSS2 (3'-phosphoadenosine 5'-phosphosulfate synthase 2)
- NCOA3 (nuclear receptor coactivator 3)
- ZNF91 (zinc finger protein 91)
- HSPB8 (heat shock protein family B (small) member 8)
- CDKN1A (cyclin dependent kinase inhibitor 1A)

Down-regulated or lower (158):
CA12, CDC45, DTL, YKT6, RACGAP1, NCAPG, STMN1, GHR, BUB1B, GTSE1, CDCA8, GINS2, UBE2S, SMC4, TK1, MCM3, NFIB, PAFAH1B3, MYBL1, LAMP5, SRM, RRM2, SCGB2A2, CENPA, CENPE,
MCM4, PPIF, AURKB, NEK2, EGR3, CCNB2, CDK2, NCAPG2, FOXM1, DEPDC1, RCAN1, HMGB2, BUB1, DLGAP5, PNP, PBK, LMNB2, RFC2, BRCA1, MCM2, MKI67, MRPS12, CLDN1, CKS1B, MELK,
KIF4A, BIRC5, H2AX, KRT7, NPY1R, KIF18B, ESPL1, F12, CENPU, FANCG, MAD2L1, FANCI, NUSAP1, CD320, CDT1, GINS1, CEP55, CCDC85B, FBXO5, HMMR, RBBP8, NCAPD3, CDC20, CCNA2, HJURP,
TMPO, TNFAIP6, PCLAF, CENPF, CRIP2, TMSB15A, MCM10, TRIP13, RNASE4, ATAD2, TACC3, TOP2A, CIT, PSRC1, CHEK2, MCM7, PARP2, TPD52L1, ECT2, TPX2, TRMT5, NT5DC2, TSPYL5, ELOVL6, E2F2,
SATB1, RNASEH2A, HELLS, UBE2C, BOP1, RAD51, NREP, LMNB1, DHFR, KRT14, DBF4, ADISSP, PLK1, LUM, RFC3, OIP5, CDCA3, NDC80, IGL, TYMS, ASF1B, MCM6, CXCL14, KIF15, SCGB1D2,
NNMT, TSPAN13, NSD2, CDKN3, ASPM, EZH2, DSCC1, HNRNPAB, RFC4, CDC25A, UCK2, CDK1, SLC25A15, BDH1, ZWINT, KIF20A, ZWILCH, CDC6, TBC1D31, KIF11, GATA3, PTTG1, POLE2, IGF1R, FEN1,
CCNF, PRC1, SERPINA1, SMC2, RANBP1, GPM6B, RRM1, DNTT
